Silenced gene: BLOC1S4
Species: Homo sapiens
Database: CM4AI KOLF21J CRISPRi Gene Perturbation Atlas, Harmonizome

Up-regulated genes (214):
ABHD1, ACTB, ADGRG1, ADTRP, ALOXE3, AMER2, ANGPTL5, ANKRD18A, ARRDC5, ATP6V1B1, B4GALNT1, BPIFB1, BTBD16, C10orf53, C11orf87, C16orf82, C1QL2, C2CD4A, C6orf141, C8orf48, CCDC166, CCDC175, CCR9, CD53, CD80,
CDH8, CHRDL2, CIMAP1D, CLCF1, CLEC4G, CNTFR, CNTN6, COL20A1, CPED1, CRHR1, CTSZ, CXCL14, CXCR5, CXorf58, CYLC1, CYP27B1, DCAF4L1, DEFB104A, DHX16, DMP1, DNAJB13, DNM1L, DOK2, EBI3, EIF4E1B,
ENTREP3, EOMES, EPHA3, EPHB3, ERAP2, EXOC3, FABP1, FAM151A, FAM187B, FAM25C, FAT2, FBXL22, FBXW4, FPR2, GADL1, GAR1, GDF15, GDPD3, GJA10, GJB3, GLB1L2, GLUD2, GPAM, GPAT2, GPNMB,
GPR142, GPR35, GPX6, GSAP, GSC2, GSG1L2, GYPE, H2BC7, HNF1A, HSD17B12, IGF2BP1, IL11RA, IL33, INVS, ITGAL, ITGBL1, ITPKC, KCNE4, KCNH3, KCNH4, KIAA1755, KIF7, KRTAP4-2, KRTAP5-2, LAIR1,
LAMP5, LCN15, LGALS9C, LHB, LIN28A, LOX, LRG1, LRRC19, LRRN4CL, LYST, LYZ, LZTS3, MAP7D1, MAPK11, MBOAT4, MFAP5, MINDY4B, MIP, MKRN3, MMEL1, MPL, MROH2A, MRRF, MT2A, MTNR1B,
MTREX, MXD1, MYF6, MYH4, MYH8, MYL3, NAA35, NPB, NPIPB6, NUP62, OR10G3, OR5P3, PADI4, PADI6, PATZ1, PAX6, PCDHGA11, PDCD1LG2, PFKFB4, PGA5, PHACTR3, PLA2G4D, PLAAT4, PLCZ1, POM121L2,
POTEF, PPFIA1, PPP1R3G, PPP2R5B, PRICKLE4, PRL, PRSS37, PSORS1C1, PTCD1, PTH2, PTPN20, RAX, REM1, RFX6, RGS8, RNF113B, RNF224, RSPO3, SBSN, SCAND1, SEC24C, SGCA, SH3TC2, SLAMF1, SLC25A36,
SLC38A7, SLITRK1, SLX1B, SNTN, SOSTDC1, SPAG8, SPATA31E1, SPDEF, SPRED1, SPRR2F, SYTL3, TBX1, TECRL, THSD1, TLL1, TLR1, TMEM254, TMPRSS11F, TNFSF4, TRABD, TRH, TSPAN1, TSPAN19, UNC93A, USP1,
VAX2, VXN, WDPCP, WFDC13, WNT2, YWHAG, ZC3H11B, ZEB2, ZIC4, ZMYND10, ZMYND15, ZNF17, ZNF365, ZNF556
